AC-38-WM38_0.1uM
Homo sapiens, Harmonizome dataset NIBR DRUG-seq U2OS MoA Box Gene Expression Profiles

Dose=0.1uM (Novartis)

Set type: drug perturbation
Association: gene-drug perturbation associations by differential expression of gene following drug perturbation
Measurement: gene expression by RNA-seq

Increased expression (7):
- FKBP1A (FKBP prolyl isomerase 1A)
- GPX4 (glutathione peroxidase 4)
- ANAPC11 (anaphase promoting complex subunit 11)
- LGALS3BP (galectin 3 binding protein)
- CALU (calumenin)
- MCM5 (minichromosome maintenance complex component 5)
- SF3B6 (splicing factor 3b subunit 6)
